Organism: Homo sapiens
Source: Harmonizome dataset LINCS L1000 CMAP Signatures of Differentially Expressed Genes for Small Molecules
Set type: small molecule perturbation
Association: gene-small molecule associations by differential expression of gene following small molecule perturbation
Measurement: gene expression by L1000 assay

Increased expression (29):
1060P11.3, ABCC3, AREG, CCNG2, CD163, CD55, DDIT4, DEPP1, ERBB3, ERBB4, FOXO4, GLUL, HMOX1, INHBB, LAMA3, LAMB3, MFAP2, MTSS1, MXI1, MYC, NDFIP1, NR4A2, SELENOP, SOX11, TCFL5,
TIPARP, TSKU, TXNIP, WDR45

Decreased expression (16):
- EIF5A (eukaryotic translation initiation factor 5A)
- XIST (X inactive specific transcript)
- PLOD2 (procollagen-lysine,2-oxoglutarate 5-dioxygenase 2)
- HSPB8 (heat shock protein family B (small) member 8)
- ISG15 (ISG15 ubiquitin like modifier)
- CSTA (cystatin A)
- PCNA (proliferating cell nuclear antigen)
- PSAT1 (phosphoserine aminotransferase 1)
- RGS4 (regulator of G protein signaling 4)
- IFIT1 (interferon induced protein with tetratricopeptide repeats 1)
- COL5A2 (collagen type V alpha 2 chain)
- EPHA3 (EPH receptor A3)
- LTF (lactotransferrin)
- CEBPG (CCAAT enhancer binding protein gamma)
- PTGDS (prostaglandin D2 synthase)
- CALM1 (calmodulin 1)

Gene set: BRD-K07667918_linsitinib_MCF7_24_h_3.33_um
